Organism: Homo sapiens
Source: Enrichr library LINCS L1000 Chem Pert Consensus Sigs
Set type: genes differentially expressed after treatment with a drug or compound
Resource: https://maayanlab.cloud/sigcom-lincs/#/Download

Up-regulated or higher (241):
MAP7, CD8A, PLN, TAL1, MARCKS, ADH5, CXCL12, SRGN, IRX5, LSM5, MOK, MRPS2, GADD45B, DHX40, SCGB1D2, PON3, DSP, BCL2L1, MYBL1, MRPL9, FOXN3, MYOT, HBD, TLR4, FGR,
DPP4, ID4, ROCK1, NR4A2, SUPV3L1, HLA-DOB, SI, SNF8, PCK1, LY75, ACAA1, TFF1, FAM117A, MARCKSL1, GCNT3, L1CAM, PITPNC1, PSMD4, TIMM22, DNAJB6, PCGF2, NUDT4, IL20RA, NKG7, SERPINA5,
PDLIM2, MFHAS1, E2F2, FDPS, PLEKHM1, KIF18B, APOBEC3G, KLF1, KRT19, SLITRK5, CHD1, CHST2, DNAJC9, NBPF10, EPOR, BMP7, AQP1, PROM1, AHSP, HMGCS2, USP48, GLO1, NEDD9, DPYSL3, NFATC3,
EIF5, CCNG2, FUCA1, RAD23B, KRT7, PLAC8, S100A12, GABRP, SLC6A8, AKAP12, CCL8, PRPF40A, TMSB15A, YME1L1, HLA-DQB1, CDC42EP3, HLA-DQA1, EPS8, DPYSL2, CDKN2C, C2CD5, CDC50A, MED1, GALNT3, SACS,
AMIGO2, IRF8, DHCR24, KIAA0753, PSMB4, RRS1, PDZK1IP1, FDXR, BOLA1, GAR1, DAZAP1, FRY, FHOD3, IL33, ZNF423, TOM1L1, ANP32E, AGR2, GPX3, S100A10, PDE4B, ALDH3B2, PODXL, KAZN, DUSP5,
ODAM, CRIM1, EEF2, CTSZ, CEP57, CHST15, RASGRP1, ARHGAP29, MKNK2, CANT1, EEF1A2, VCL, TUBB2A, S100A2, YES1, SCGB2A2, S100A6, HMGCS1, LYZ, PLIN2, MUC16, RHOB, ARL4A, BTBD3, HLA-DPB1,
SCUBE2, MAP3K9, CCNC, SDHC, S100A14, ABCA8, CASP10, CD36, AVIL, CLIC5, RNASE1, SCN3A, HNRNPC, G0S2, PIP, MDFIC, HLA-DMB, ANPEP, MDN1, CES2, TM4SF1, EGF, GHITM, FGFR1, NID1,
SCAF4, AGTR1, ERBB4, HMGB2, ESR1, TAF15, LAMP3, HNMT, NDP, TOP1, SELENBP1, DES, TSPAN13, APBB2, HLA-DMA, BEX1, GZMH, CSTA, IL32, FKBP1B, IGFBP4, HLF, PERP, GAS7, IVNS1ABP,
HNRNPH3, TIMP4, PPOX, KRT23, HLA-DPA1, MMRN1, CRISP3, PCNA, AHR, FRZB, FABP4, NES, REG3A, UCP2, FGL2, KRAS, CD200, SET, FCN1, SLC22A4, LMNB1, HS3ST1, CLU, ANGPTL7, VCPKMT,
S100A8, SNRPE, SELL, ADIRF, DCPH1, CPD, ST6GALNAC2, SLC14A1, TTC9, EREG, GPD1L, SLC38A1, SLC34A2, RNASE6, LEPR, RESF1

Down-regulated or lower (247):
SEMA3A, DYNLT3, LPAR1, RNF128, NSDHL, ACTN1, INHBA, CLEC11A, PRRG4, G6PD, PDZD8, PRG2, LITAF, HNRNPL, GNAI1, VEGFA, TMT1A, KLK6, FABP7, FUT8, PDHX, GLA, SNRNP70, TIAM1, PTPRD,
MAOA, NR0B1, ISG20, ISG15, FGA, NFATC4, CKB, CLDND1, BACE1, MRTFB, SHTN1, KDM5D, TRMT2B, SLC19A2, NPRL2, DYRK3, IGFBP2, SPON2, CACNA1D, OSTF1, A2M, CAPN3, KLK5, CITED1, ROGDI,
RPS4Y1, CSRP2, RAB40B, IL1RAP, ATP6V1H, LGALS3BP, COG7, MAGT1, CRK, MCAM, HACD2, TMEM14A, RBM34, IKZF1, PHTF2, ZNF586, PARP4, SREBF1, NRCAM, SOD2, TRAF5, CD52, CHIC2, COMT, VLDLR,
GPNMB, GREM1, MAF, CD9, KIAA0930, SLPI, ZNF706, PSEN1, CAV2, OSBPL1A, SPOCK1, SLC2A5, EIF5A, PDGFRA, FRMD4B, HAMP, AKR1C1, ATP6V1D, CRYAB, ST14, AUTS2, EIF1AY, SCG5, COPG1, FAM162A,
KYNU, SHROOM2, CNDP2, WASHC4, CCL20, NDRG1, RFTN1, DIPK1A, MEIS2, EML1, HSPA2, CD81, OAS3, ZNF430, P4HTM, HERC6, LEPROTL1, IFIT1, SELENOP, MSRB1, PLS3, FGB, SFRP4, MPHOSPH8, DNAJB2,
COL5A1, ARG1, SIK3, FGG, IKBKE, MPC2, GULP1, MT3, BEX3, GFAP, QPCT, TCEAL9, IPO13, PFKL, SPINK1, IL7R, XAF1, CBFB, KLHL21, CPM, NIT2, THY1, IFI44L, RASAL1, GSTP1,
SLC7A11, NTS, MBP, CASP2, PLSCR3, ITGAE, ITGB1BP1, MMP7, ASPN, KBTBD11, CXCL1, AKR1B10, NUSAP1, ARL6IP5, MXRA5, UBQLN2, IFIT3, CFB, UCHL3, OAS1, TRIM14, COL4A5, OTULINL, RAMP1, STIMATE,
STK10, PRKACB, SPP1, IL6, IFI6, THBS2, PTHLH, HSD17B11, IGF2BP3, JAG1, MX1, EMP3, MMP9, SUN2, EVI2A, FGFR4, NBEAL2, MAP7D1, AKR1C2, FGL1, ARPP19, UGP2, ABCA2, RETREG1, PTN,
GAS6, BIN1, COG5, RNH1, APOC1, BLNK, AGT, NPIPB3, TNS3, CD320, PDZD2, C3, TIGAR, CXCL8, PRRG1, VWA5A, ABCC4, TARBP1, SORL1, GPR37, MFAP3L, FAIM2, ZNF91, GEM, RAB29,
UBE2G1, MAGEA3, LDHB, AKR1B1, PTS, ITM2C, ACSL3, FAR2, RARRES2, DNAJB9, HAL, MMP11, PRAME, NUAK1, PRPS2, DLD, PHKA1, FBLN1, CXCL14, HOXC10, SGCE, MXRA8

Gene set: IBMX
